# Genes Down-Regulated In Expression In Retina Of 3 Wk R7E Spinocerebellar Ataxia 7 Mice GSE3634

Organism: Homo sapiens
Source: Enrichr library HDSigDB Human 2021
Set type: gene signatures collected for Huntington's disease research
Resource: https://www.hdinhd.org/

Genes (37):
- FUT8 (fucosyltransferase 8)
- OPN1MW2 (opsin 1, medium wave sensitive 2)
- ING1 (inhibitor of growth family member 1)
- LHX2 (LIM homeobox 2)
- PCP4L1 (Purkinje cell protein 4 like 1)
- BMERB1 (bMERB domain containing 1)
- UNC119 (unc-119 lipid binding chaperone)
- EML3 (EMAP like 3)
- OPN1MW (opsin 1, medium wave sensitive)
- SUB1 (SUB1 regulator of transcription)
- APBA2 (amyloid beta precursor protein binding family A member 2)
- CEND1 (cell cycle exit and neuronal differentiation 1)
- PNKD (PNKD metallo-beta-lactamase domain containing)
- DPYSL4 (dihydropyrimidinase like 4)
- SPOCK1 (SPARC (osteonectin), cwcv and kazal like domains proteoglycan 1)
- PPA1 (inorganic pyrophosphatase 1)
- CALB1 (calbindin 1)
- BTG2 (BTG anti-proliferation factor 2)
- GUCD1 (guanylyl cyclase domain containing 1)
- MPP4 (MAGUK p55 scaffold protein 4)
- TDRD7 (tudor domain containing 7)
- ACADVL (acyl-CoA dehydrogenase very long chain)
- MAB21L1 (mab-21 like 1)
- OPN1MW3 (opsin 1, medium wave sensitive 3)
- PTTG1IP (PTTG1 interacting protein)
- IMPDH1 (inosine monophosphate dehydrogenase 1)
- TP53INP2 (tumor protein p53 inducible nuclear protein 2)
- CRX (cone-rod homeobox)
- MGLL (monoglyceride lipase)
- OPN1LW (opsin 1, long wave sensitive)
- ANKRD33 (ankyrin repeat domain 33)
- CNGB1 (cyclic nucleotide gated channel subunit beta 1)
- BASP1 (brain abundant membrane attached signal protein 1)
- TKT (transketolase)
- RGS4 (regulator of G protein signaling 4)
- PPEF2 (protein phosphatase with EF-hand domain 2)
- KCNIP4 (potassium voltage-gated channel interacting protein 4)

Study: GSE3634
